CPC007 A375 24H-ncgc00181921-02-10.0
Homo sapiens, Enrichr library LINCS L1000 Chem Pert

Set type: genes differentially expressed after treatment with a drug or compound
Resource: https://clue.io/

Up-regulated or higher (22):
ALDOA ALPK3 ALX1 ATP6V0A4 AURKA BAHCC1 CCDC85B CCND1 CDK16 CLEC1B CSK CYP51A1 DIMT1 DUT FGFR4 GSDME HTR5A NR0B1 NR0B2 OGDH PTK2B UBE2C

Down-regulated or lower (63):
- EHMT1 (euchromatic histone lysine methyltransferase 1)
- CHRNA4 (cholinergic receptor nicotinic alpha 4 subunit)
- CDK10 (cyclin dependent kinase 10)
- LILRA6 (leukocyte immunoglobulin like receptor A6)
- RPL23AP7 (ribosomal protein L23a pseudogene 7)
- HADHA (hydroxyacyl-CoA dehydrogenase trifunctional multienzyme complex subunit alpha)
- CA4 (carbonic anhydrase 4)
- ZNHIT2 (zinc finger HIT-type containing 2)
- CLN3 (CLN3 lysosomal/endosomal transmembrane protein, battenin)
- PPWD1 (peptidylprolyl isomerase domain and WD repeat containing 1)
- ARHGAP25 (Rho GTPase activating protein 25)
- CTRB2 (chymotrypsinogen B2)
- PIGB (phosphatidylinositol glycan anchor biosynthesis class B)
- HCG4B (HLA complex group 4B)
- HDAC6 (histone deacetylase 6)
- HUS1 (HUS1 checkpoint clamp component)
- ERAP1 (endoplasmic reticulum aminopeptidase 1)
- ASMT (acetylserotonin O-methyltransferase)
- ZNF783 (zinc finger protein 783)
- ENPP1 (ectonucleotide pyrophosphatase/phosphodiesterase 1)
- ETF1 (eukaryotic translation termination factor 1)
- ANK2 (ankyrin 2)
- GPC1 (glypican 1)
- BIRC3 (baculoviral IAP repeat containing 3)
- COX7C (cytochrome c oxidase subunit 7C)
- CALU (calumenin)
- BTD (biotinidase)
- CRB1 (crumbs cell polarity complex component 1)
- PPP2R5A (protein phosphatase 2 regulatory subunit B'alpha)
- BOP1 (BOP1 ribosomal biogenesis factor)
- MAP2K2 (mitogen-activated protein kinase kinase 2)
- ECEL1 (endothelin converting enzyme like 1)
- AKT1 (AKT serine/threonine kinase 1)
- EBP (EBP cholestenol delta-isomerase)
- RAB3GAP2 (RAB3 GTPase activating non-catalytic protein subunit 2)
- COCH (cochlin)
- APPBP2 (amyloid beta precursor protein binding protein 2)
- CDC14B (cell division cycle 14B)
- CCR9 (C-C motif chemokine receptor 9)
- TMEM230 (transmembrane protein 230)
- PPP1R7 (protein phosphatase 1 regulatory subunit 7)
- CCL5 (C-C motif chemokine ligand 5)
- TMEM97 (transmembrane protein 97)
- CYLC1 (cylicin 1)
- LDB3 (LIM domain binding 3)
- HLA-DRA (major histocompatibility complex, class II, DR alpha)
- ASAP2 (ArfGAP with SH3 domain, ankyrin repeat and PH domain 2)
- EI24 (EI24 autophagy associated transmembrane protein)
- NCR3 (natural cytotoxicity triggering receptor 3)
- CPA2 (carboxypeptidase A2)
- ZNHIT6 (zinc finger HIT-type containing 6)
- BNC2 (basonuclin zinc finger protein 2)
- CDKN2D (cyclin dependent kinase inhibitor 2D)
- FOXO3 (forkhead box O3)
- COPE (coat protein complex I subunit epsilon)
- BCLAF1 (BCL2 associated transcription factor 1)
- RADX (RPA1 related single stranded DNA binding protein, X-linked)
- NPAS2 (neuronal PAS domain protein 2)
- ZNF79 (zinc finger protein 79)
- IGF2BP2 (insulin like growth factor 2 mRNA binding protein 2)
- HSPG2 (heparan sulfate proteoglycan 2)
- APMAP (adipocyte plasma membrane associated protein)
- APEH (acylaminoacyl-peptide hydrolase)
